BRD-K76018977_Cefotaxime sodium salt_MCF7_6.0_h_10.0_um
Homo sapiens, Harmonizome dataset LINCS L1000 CMAP Signatures of Differentially Expressed Genes for Small Molecules

Set type: small molecule perturbation
Association: gene-small molecule associations by differential expression of gene following small molecule perturbation
Measurement: gene expression by L1000 assay

Increased expression (27):
KDM5D RAB11FIP1 TFF1 MRPS16 PCGF2 CXCL8 ASS1 EZR GSTT1 VNN1 ALDH1A1 SKP1 LASP1 1060P11.3 CYP1B1 BASP1 AGR2 IFITM1 EIF1AY DDX3Y PIP4K2B BLTP2 IGFBP4 LOC100505650 FABP5
PFKP GPATCH8

Decreased expression (32):
SH3BGRL VEGFA PDP1 CNN3 ARL4C EIF5A KRT15 KRT14 ADORA2B HPGD CA2 SMC1A PRUNE2 TMEM70 KIT MTSS1 PSPH HLA-DQA1 CAV2 CPOX DST REEP1 SQLE CPB1 LUM
GSPT2 ATP6V1C1 FEZ1 TES CAV1 PTGER4 CYCS
